Organism: Homo sapiens
Source: CM4AI KOLF21J CRISPRi Gene Perturbation Atlas, Harmonizome

Up-regulated genes (230):
ABHD10, ABHD13, ABTB1, ACER2, ACVR1C, ADAM18, ADGB, ADGRG1, ADIRF, AGAP1, AKIRIN2, AKR7A3, ALX4, AMHR2, ANKMY2, ANXA13, APLN, ARHGAP20, ARL14EPL, ARSI, ATOH7, ATP6V0D2, B3GNT8, B4GAT1, BCO1,
BIRC3, BMP5, C1GALT1C1L, C1orf162, C1orf232, C20orf202, C4orf50, CA5A, CA6, CAPS, CCDC144A, CCDC166, CCDC187, CCL27, CCN6, CCR6, CDCP2, CELA1, CENPI, CFAP52, CHI3L2, CIMAP1B, CLDN24, COL4A5, COPE,
COXFA4L3, CPHXL2, CRYBB2, CSF1R, CTAGE1, CTSH, CYP1A1, CYP3A4, DCDC2B, DCXR, DEPP1, DNAJB13, DNASE1L2, DPPA4, DYNC2I2, E2F1, EFCAB12, EGFLAM, EIF4E1B, EPHB3, ERVFRD-1, ETFBKMT, EVC, F5, FAM163B,
FAM91A1, FAM9B, FGF9, GH2, GJD2, GNAL, GP1BB, GPA33, GPR62, GPRC5D, GSTM5, H2AC7, H3C14, HDAC6, HES1, HPR, IER3, IGSF1, IL37, INCA1, IP6K3, IRX5, ITGAD, ITGB7, KCNB2,
KCNV1, KLF14, KLHL31, LAG3, LARS2, LATS2, LCP2, LCT, LGI1, LOC114841035, LRG1, LRRC24, LRRC43, LRRC49, LURAP1L, MAMLD1, MEOX1, MINDY4B, MMP10, MRPL20, MSANTD5, MYEOV, NANOS2, NCF1, NCR1,
NDUFAF5, NEUROD1, NKPD1, NT5C1B, NUTM2A, OR10AG1, OR1C1, OR56A4, P2RX2, P2RX7, PALMD, PCDHA8, PCDHAC1, PCDHGA5, PCDHGA7, PCDHGB2, PCDHGB5, PCDHGC4, PDYN, PERM1, PIH1D2, PITX3, PPDPFL, PRAM1, PREB,
PRELP, PRSS50, PSD2, PTDSS1, PTH1R, PTP4A1, PUM1, PVALEF, RAD17, RAPSN, RBM44, RGS13, RGSL1, RHOU, RIMBP3C, SAT1, SAXO5, SCLT1, SEC31B, SEMA4D, SERPINB8, SIGIRR, SIGLEC11, SIGLEC15, SLC12A3,
SLC25A45, SLC30A4, SLC5A7, SLC6A13, SPDYE9, SPINT1, SPMAP2L, SPP2, SRGN, ST18, ST6GALNAC1, STAB1, STMN4, STRIT1, SYNE3, TDRD10, TDRD9, TEKT2, TEX36, TF, TIE1, TMEM272, TMEM31, TMEM45B, TMPRSS13,
TMPRSS3, TMTC1, TMTC3, TNFRSF13B, TNFRSF6B, TNIP2, TNS2, TNS4, TRIM67, TWIST1, UCP3, UMOD, UNC13C, VIT, VWA3B, VXN, WDR87, WNK3, WNK4, YPEL4, ZBTB42, ZC3H12D, ZCCHC12, ZNF346, ZNF543,
ZNF556, ZNF593OS, ZNF609, ZNF705D, ZSCAN12

Silenced gene: HOXA3
